Organism: Homo sapiens
Source: Enrichr library RummaGEO DrugPerturbations 2025
Set type: genes differentially expressed after treatment with a drug or compound
Resource: https://rummageo.com/

Up-regulated or higher (1450):
ABCA2, ABCA8, ABCB1, ABCB6, ABCC1, ABCC3, ABCC4, ABHD2, ABI3, ABI3BP, ABLIM3, ABR, ACAA2, ACBD3, ACKR1, ACKR4, ACLY, ACOT7, ACOT9, ACSL1, ACTA2, ACTL10, ACVR1B, ACVRL1, ADA,
ADAM23, ADAM9, ADAMTS1, ADGRB3, ADGRE5, ADGRG6, ADGRL2, ADIPOR2, ADIRF, ADRB2, AEBP1, AEN, AFAP1, AGPAT3, AHNAK2, AHRR, AIDA, AIFM2, AK5, AKR1B1, AKR1B10, AKR1C3, AKR1E2, AKTIP, ALCAM,
ALDH1A3, ALDH3A1, ALG9, ALKBH7, ALS2CL, AMIGO2, ANGPT1, ANK3, ANKRD13B, ANKRD13D, ANKRD33B, ANKRD35, ANKRD44, ANKRD50, ANLN, ANO10, ANPEP, ANTXR1, ANXA1, ANXA11, ANXA3, ANXA4, ANXA5, ANXA6, AOPEP,
AP1S2, AP1S3, AP3S1, APBB1, APEH, APOBEC3B, APOBEC3C, APP, APPL2, AQP7, AQP7B, ARCN1, ARF1, ARFGAP1, ARHGAP20, ARHGAP21, ARHGAP22, ARHGAP23, ARHGAP32, ARHGDIB, ARHGEF10L, ARHGEF25, ARL16, ARL4D, ARL6IP1,
ARL6IP5, ARMCX1, ARPC1A, ARPC1B, ARPC3, ARPIN-AP3S2, ARRDC1, ARSK, ART4, ASAP1, ASAP3, ASIC1, ASPH, ASPM, ATOH8, ATP11A, ATP13A2, ATP13A3, ATP1A4, ATP2A3, ATP2C1, ATP5F1C, ATP5F1D, ATP6V0E2, ATP6V1D,
ATP8B3, AURKAIP1, AURKB, AXL, AZIN2, B4GALNT4, B9D1, BAIAP2L1, BANP, BASP1, BBOF1, BCAR3, BCL6, BDNF, BEX5, BFAR, BICC1, BIN1, BIRC5, BKGD, BLZF1, BMAL2, BMP6, BMPR1A, BNIP3L,
BOK, BORCS7, BTBD2, BTBD3, BUB1, BZW1, C12orf75, C19orf44, C19orf84, C1D, C1GALT1C1, C1orf115, C1orf21, C5, C5orf15, CACNA2D1, CACNG6, CADM3, CADPS2, CALCOCO2, CALHM2, CALM2, CALM3, CALU, CAMK1,
CAMK2D, CAMK2N1, CAMK4, CAMTA2, CAP1, CAPN15, CAPN2, CAPN5, CAPRIN2, CAPZB, CARD10, CARD11, CARD8, CASKIN2, CAV2, CAVIN1, CBX6, CCBE1, CCDC149, CCDC190, CCDC32, CCDC50, CCDC68, CCDC69, CCDC85A,
CCNA2, CCNB1, CCND1, CCND3, CCNF, CCNG1, CD164, CD200, CD22, CD274, CD44, CD58, CD59, CD68, CD9, CD96, CD99, CDC25B, CDC27, CDC42EP3, CDCA3, CDH11, CDH15, CDH2, CDK17,
CDKN2A, CDKN2B, CDKN2C, CDKN3, CEACAM19, CELF2, CEMIP2, CENPF, CENPO, CERS2, CES4A, CFAP46, CFH, CFL2, CHADL, CHST11, CHST3, CIP2A, CITED2, CITED4, CKAP2L, CKAP4, CKS1B, CKS2, CLDN1,
CLDN11, CLEC11A, CLHC1, CLIC1, CLIC3, CLIP3, CLMP, CMBL, CMPK1, CMTM4, CMTM6, CMTM8, CNEP1R1, CNIH1, CNTN3, COG6, COL17A1, COL3A1, COL4A5, COL4A6, COL5A1, COL6A1, COL6A2, COMTD1, COPB1,
COPG2, COPS6, COPS7A, COPZ2, CORO1C, COX6A1, CPA4, CPEB3, CPNE1, CPNE7, CRCP, CRELD2, CRLF1, CRYL1, CRYZ, CSDE1, CSPG4, CSRP1, CTSL, CUL4B, CYBRD1, CYFIP1, CYFIP2, CYP26B1, CYP51A1,
CYTH3, DAPK1, DAW1, DCAF6, DCBLD1, DCBLD2, DCLK1, DCTN3, DCXR, DDAH1, DDX3X, DDX49, DDX54, DDX60L, DEGS1, DELE1, DENND5B, DEPDC1, DERL3, DES, DGKA, DHDDS, DHFR, DHRS3, DHRSX,
DIAPH3, DIO2, DIP2C, DIXDC1, DLG1, DLGAP5, DMD, DNAH8, DNAJB9, DNAJC1, DNAJC15, DNASE1L1, DNPEP, DOCK5, DOCK7, DOK4, DPH6, DPP4, DPY19L1, DRAM1, DRAP1, DSTN, DUSP12, DUSP3, DYM,
DYNC2I1, DYNC2I2, DYNLL1, DZIP1, E2F7, ECI2, ECM1, ECPAS, ECSCR, ECT2, EDA2R, EDNRA, EEF2, EFHD2, EFNB1, EGFR, EHBP1L1, EHD1, EIF1AX, EIF2A, EIF2S3, EIF3I, EIF3K, EIF4B, EIF4EBP1,
EIF4G1, ELFN2, ELL2, ELOVL1, EMC9, EML1, EMP3, ENDOD1, ENO1, ENTPD6, EPB41L2, EPB41L5, EPN2, EPS15, EPS8, EPS8L2, ERAP2, ERCC1, ERCC2, ERCC6, ERGIC1, ERGIC2, ERI1, ERMARD, ERRFI1,
ESD, ESPL1, ESYT2, ETFB, EVA1B, EVA1C, EVI2B, EVI5L, EXOC6B, EXT2, EZR, FAABTP, FADS2, FAH, FAM107A, FAM114A1, FAM168A, FAM177A1, FAM20B, FAM20C, FAM24B, FAM86B1, FASN, FBLN2, FBN1,
FBN2, FBXW2, FBXW5, FBXW7, FBXW8, FDFT1, FDXR, FERMT2, FERMT3, FGF13, FICD, FIS1, FKBP10, FKBP11, FKBP8, FKBP9, FLOT2, FN1, FNBP1, FNDC4, FOSL1, FOXD4L3, FOXM1, FSTL1, FUT8,
FXYD5, FYCO1, GADD45A, GADD45G, GADD45GIP1, GALNS, GALNT10, GALNT2, GALNT5, GALNT6, GAMT, GARS1, GATA3, GATA6, GBE1, GBX2, GDF5, GDI2, GFPT1, GFPT2, GFUS, GGT5, GINM1, GIPC1, GIT1,
GJA5, GJD3, GLI2, GLIPR1, GLIPR2, GLIS1, GLO1, GLRX, GLTP, GNAI1, GNB1, GNB1L, GNB4, GNG12, GOLGA2, GOLPH3, GOSR2, GPR158, GPR4, GPRC5A, GPSM2, GPX7, GPX8, GRB10, GRB14,
GRHPR, GRID1, GRK3, GSN, GSTA4, GSTM3, GSTT2B, GTF3A, GTPBP6, GTSE1, GUK1, H2AJ, H2BC12, H2BC3, H3-3B, H3-5, H4C15, HABP4, HACD1, HACL2, HDAC6, HDDC2, HDLBP, HEBP1, HEG1,
HERPUD1, HES2, HEY2, HFE, HHIPL1, HIF3A, HMG20B, HMGA1, HMGB2, HMGCR, HMGCS1, HMMR, HOMER2, HOPX, HPCAL1, HRCT1, HRH2, HRNR, HSD17B12, HSD17B7, HSP90B1, HSPA5, HTR1D, HVCN1, HYAL2,
ID1, IFIT5, IFITM2, IFITM3, IGF2BP2, IGF2BP3, IGFBP1, IGFBP3, IGFBP6, IGIP, IGSF8, IL13RA1, IL15RA, IL17D, IL17RA, IL18R1, IL1R1, IL33R, IL6, ILK, IMPDH2, INSIG1, INSIG2, INSYN2B, IPO5,
IQCE, IQGAP3, IRAK1, IRX1, ISOC2, ITGA3, ITGA4, ITGA5, ITGB1, ITGB4, ITM2A, ITPK1, ITPR2, ITPR3, ITPRIP, JADE1, JADE2, JAG1, JAK1, JAZF1, JKAMP, JUN, KALRN, KANK1, KANK2,
KATNA1, KCNAB1, KCNT2, KCTD12, KCTD15, KCTD20, KCTD21, KCTD9, KDELR2, KDM4B, KDM4C, KDM5C, KHDRBS1, KIAA1191, KIAA1755, KIF13B, KIF18A, KIF18B, KIF1C, KIF20A, KIF23, KIF2C, KIFC1, KIFC3, KLF2,
KLF3, KLF4, KLF6, KLF9, KLHL13, KLHL4, KLHL5, KRT15, KRT18, KRT19, KRT8, KRT80, KSR1, KTN1, LACTB, LAMA2, LAMA4, LAMA5, LAMB1, LAMB3, LAMC1, LANCL1, LAPTM5, LATS2, LDHA,
LDLR, LDLRAD3, LDLRAP1, LEPROT, LETM2, LGALS1, LGALS3, LGALS3BP, LGR4, LHFPL2, LHFPL6, LIMA1, LIMD1, LIMS2, LINGO1, LIPG, LMNA, LMNB2, LMO7, LNX1, LOC102724560, LONP2, LOX, LOXL4, LPCAT4,
LPIN2, LPIN3, LRFN3, LRP11, LRP3, LRRC20, LRRC45, LRRC58, LRRFIP1, LSM4, LTBP1, LTBP3, LXN, LYL1, LYPLAL1, LYRM4, MAF, MAGED1, MAGI2, MALL, MANF, MAOA, MAP3K20, MAP3K5, MAP4,
MAP4K2, MAP4K5, MAP7D3, MAPK3, MAPK9, MARCHF3, MATN3, MAZ, MBTPS1, MCC, MCFD2, MCL1, MCRIP1, MED8, MEF2A, MEGF6, MEI1, MEIS2, MELTF, MEST, METTL25, METTL27, MFAP2, MFN1, MFNG,
MFSD1, MGARP, MGLL, MGST1, MICA, MICOS10, MICOS13, MILR1, MKI67, MKRN3, MMAB, MMP24OS, MMRN2, MN1, MOB3A, MORF4L1, MORF4L2, MPC2, MPG, MPST, MPZ, MPZL2, MRPL13, MRPL17, MRPL41,
MRPL43, MRPL54, MSH3, MSMO1, MSRB3, MT1E, MTARC2, MTCL1, MTHFD1L, MTRF1L, MUSK, MVB12A, MVK, MVP, MXD3, MXRA7, MYADM, MYCBP, MYH2, MYL12A, MYL9, MYO1E, MYO7B, MYOD1, MYOF,
MYRF, MYRIP, MYZAP, MZT2B, NAA10, NAAA, NACC2, NAGA, NAGPA, NALCN, NALF1, NANOS3, NANS, NAP1L5, NAPEPLD, NAPRT, NAV1, NAV2, NAV3, NAXD, NBPF14, NCAPD2, NCAPG, NCEH1, NCOA2,
NCOA3, NCOA7, NDE1, NDEL1, NDN, NDRG1, NDRG4, NDST2, NDUFA2, NDUFA6, NDUFB2, NDUFC1, NEGR1, NEK2, NEK6, NEK7, NEURL1B, NFE2L3, NFU1, NGEF, NHERF2, NIBAN2, NIPA1, NLGN1, NME2,
NME4, NME6, NOMO1, NOS1AP, NPC1, NPEPPS, NPIPA5, NPR1, NPRL2, NPTN, NR2F1, NR3C1, NRBP1, NRDC, NRG1, NRM, NRXN3, NSD2, NSDHL, NSG1, NT5C, NT5E, NTHL1, NUAK1, NUCB1,
NUCB2, NUDT1, NUF2, NUMB, NYAP1, OAT, OCIAD2, OMD, ORMDL2, OSBPL1A, OSR1, OSTC, P4HA2, PABPC4, PADI1, PAGR1, PALM, PALMD, PAPPA, PAPSS2, PARD3, PARP12, PARP4, PARVA, PAXX,
PCDH10, PCDH7, PCDHA4, PCDHB9, PCDHGA4, PCDHGA5, PCGF2, PCOLCE2, PDCD6IP, PDE10A, PDE1C, PDE2A, PDE3A, PDE4DIP, PDE5A, PDIA4, PDIA6, PDLIM1, PDLIM3, PDXDC1, PDXK, PEAR1, PECR, PEDS1, PELI1,
PER3, PERP, PGAP1, PGRMC2, PHF19, PHKA1, PHKB, PHLDA1, PHLDA2, PHLDA3, PI4KA, PIEZO2, PIGK, PIGP, PIK3IP1, PIK3R2, PIMREG, PINK1, PIR, PITPNM1, PITPNM2, PITPNM3, PKHD1L1, PKIA, PKN1,
PKN2, PKN3, PKP2, PLA2R1, PLAT, PLAU, PLCB3, PLCD1, PLCD3, PLEC, PLEK2, PLEKHA6, PLEKHA7, PLEKHG4, PLEKHJ1, PLIN3, PLK1, PLK2, PLOD2, PLP2, PLPP1, PLS1, PLSCR3, PLSCR4, PLXNA4,
PLXND1, PM20D1, PMEPA1, PMM1, PNKD, PNRC2, PODXL, POFUT1, POGLUT2, POGLUT3, POLD2, POLH, POLR2J3, POMGNT1, POMZP3, PON2, POSTN, POTEF, POU4F3, PPAN-P2RY11, PPARG, PPDPF, PPIC, PPP1R3C, PPP2R5B,
PPP2R5C, PPP3CA, PPP3CB, PRC1, PRDX5, PRELP, PRG2, PRICKLE1, PRKAR2B, PRKCA, PRKCSH, PRKX, PRMT2, PRNP, PROC, PROCR, PRPF38B, PRR11, PRR15, PRR29, PRSS23, PRUNE2, PSD3, PSG11, PSG4,
PSMB10, PSMC4, PSRC1, PTCHD4, PTGDS, PTGER1, PTGER4, PTGES2, PTGFR, PTGS2, PTK2B, PTP4A2, PTPMT1, PTPN3, PTPRA, PTPRJ, PTPRK, PTRH1, PTRHD1, PTTG1, PTTG1IP, PUDP, PXDN, PYCR1, PYGB,
R3HCC1, RAB11A, RAB11FIP5, RAB14, RAB1A, RAB3B, RAB6A, RAB6B, RAC2, RACGAP1, RAPH1, RARB, RASAL3, RASSF1, RASSF3, RBM3, RBMS2, RBMS3, RBMXL1, RBPMS, RCC1, RCN3, RCOR1, RECK, RER1,
RFLNA, RFTN1, RFX1, RGS10, RGS4, RGS5, RHOA, RHOQ, RIMS4, RIN1, RIOK3, RIPOR1, RNASET2, RND3, RNF121, RNF13, RNF14, RNF150, RNLS, ROBO3, RORB, RPL18, RPL22L1, RPL35, RPL6,
RPL8, RPN1, RPS14, RPS2, RPS4X, RPS6KA4, RPS6KA6, RPS8, RRAS2, RTL10, RUSC2, S100A10, S100A14, S100A6, S1PR3, SACK1G, SALL3, SAR1A, SBF2, SC5D, SCAMP1, SCARA3, SCD5, SCGB1D1, SCN8A,
SCO2, SDC3, SDCBP, SEC14L2, SEC22B, SEC22C, SEC23A, SEC24D, SEC31A, SEC61A1, SEL1L, SELENOF, SELENOW, SEMA3C, SEMA3D, SEMA3F, SEMA4B, SEMA4F, SEMA5A, SEPTIN2, SEPTIN6, SEPTIN9, SERINC1, SERINC3, SERPINA1,
SERPINB8, SERPIND1, SERPINE2, SESN1, SGK1, SGMS2, SH2D4A, SH3BGRL2, SH3BGRL3, SH3GLB1, SH3KBP1, SH3RF3, SHB, SHC1, SHC3, SHE, SIGIRR, SIX5, SKA2, SLAMF9, SLC10A3, SLC12A4, SLC16A12, SLC16A2, SLC16A3,
SLC1A1, SLC20A1, SLC20A2, SLC25A21, SLC25A37, SLC25A6, SLC26A11, SLC26A2, SLC2A10, SLC31A1, SLC35A1, SLC35D2, SLC35D4, SLC35E4, SLC37A3, SLC38A1, SLC39A13, SLC39A4, SLC40A1, SLC41A3, SLC43A2, SLC44A1, SLC44A2, SLC44A5, SLC4A2,
SLC66A3, SLC71A2, SLC7A14, SLC8B1, SLC9A7, SLC9D1, SLIT2, SLIT3, SLK, SMAD3, SMAD6, SMAD7, SMAD9, SMAGP, SMARCA1, SMC1A, SMC4, SMIM29, SMIM38, SMOX, SMPD1, SMURF2, SNAI2, SNCA, SNCG,
SNRPB, SNTB2, SNX6, SOAT2, SOCS5, SPAG5, SPARC, SPATA7, SPATS2, SPATS2L, SPOCD1, SPOCK1, SPPL2A, SPRED3, SPRY2, SPRYD3, SPTAN1, SQLE, SRGAP1, SRGAP2, SRGN, SRP68, SRPX, SRPX2, SSBP2,
SSR3, SSU72, ST3GAL1, ST3GAL3, ST6GALNAC1, ST6GALNAC3, ST6GALNAC6, ST7L, STAM, STARD4, STAT2, STAT5B, STEAP3, STIM1, STK24, STK25, STK39, STK40, STMP1, STN1, STOM, STON1, STS, STT3B, STX1A,
SUCO, SULT1A1, SULT1A3, SULT1A4, SULT1B1, SUMF2, SUMO2, SUN2, SUSD2, SYAP1, SYBU, SYNJ2, SYPL1, SYT12, SYT15, SYT15B, TAB2, TACC3, TADA2B, TADA3, TAF10, TBC1D2, TBC1D3I, TBC1D5, TBC1D8B,
TBC1D9, TBL1X, TBX3, TBXA2R, TCAF2, TCF7L2, TCN2, TCTA, TCTN2, TEAD1, TEAD3, TECPR1, TEK, TFDP1, TFE3, TFPI, TGFB2, TGFBI, TGFBR3, THBD, THBS2, TIMP1, TIMP2, TINAGL1, TIPE3,
TJP2, TK1, TLE5, TLN1, TLR4, TLX1, TM6SF1, TMBIM6, TMED3, TMED5, TMED7, TMEM100, TMEM106A, TMEM106C, TMEM120A, TMEM123, TMEM129, TMEM156, TMEM164, TMEM18, TMEM250, TMEM263, TMEM35A, TMEM37, TMEM50A,
TMEM50B, TMEM54, TMT1A, TMTC1, TNFRSF10B, TNFRSF10C, TNFRSF10D, TNFRSF1A, TNFRSF6B, TNIK, TNRC18, TNS1, TNS2, TOM1L1, TOM1L2, TOP2A, TOR3A, TOR4A, TOX, TPM4, TPX2, TREX1, TRIM4, TRIM7, TRIOBP,
TRIP10, TRIP6, TRNP1, TROAP, TRPC1, TRPM3, TSC22D3, TSPAN33, TSPAN4, TSPAN5, TSPAN8, TSPEAR, TSR3, TTC7B, TTLL12, TUB, TUBB6, TUBGCP2, TUSC1, TVP23B, TXLNG, TXN2, TXNDC15, TXNIP, UAP1,
UBA1, UBE2E3, UBE2S, UBL4A, UBR1, UBXN6, UGDH, UGGT1, UGP2, UNC5B, UPP1, USP33, VAPA, VAPB, VARS2, VAX2, VCAN, VCL, VEGFC, VEPH1, VPS37A, VPS51, VSIG10L, VSIR, VTA1,
VTI1B, WBP2, WDFY1, WDFY4, WDR1, WDR18, WDR45, WDR5B, WHR1, WHRN, WIPI1, WNT5B, WWP1, XBP1, YAP1, YBX3, YIPF4, YWHAB, YWHAH, YWHAZ, ZBTB38, ZC3H7B, ZCCHC3, ZDHHC2, ZDHHC20,
ZDHHC7, ZEB2, ZFP92, ZFPM1, ZFPM2, ZFX, ZFYVE21, ZFYVE9, ZMAT3, ZMIZ1, ZNF175, ZNF185, ZNF217, ZNF385A, ZNF395, ZNF467, ZNF469, ZNF518B, ZNF558, ZNF592, ZNF595, ZNF655, ZP3, ZRSR2, ZXDB

Down-regulated or lower (1155):
A2M, ABCA1, ABCA6, ABCB9, ABCF2, ABCG1, ABCG2, ABL2, ABLIM1, ACE, ACKR3, ACSF3, ACSM2B, ACSM3, ACSS1, ADAM21, ADAMTS13, ADAMTS18, ADAMTS2, ADAMTS3, ADAMTS9, ADAR, ADCY4, ADCY6, ADGRF5,
ADPRM, ADSS1, AFAP1L1, AFF1, AGAP9, AIF1L, AJUBA, AK4, AKAP12, AKR1C2, ALDH2, ALDH7A1, ALPK1, ALPK3, ANAPC5, ANAPC7, ANGEL1, ANGPTL4, ANKRD28, ANKRD37, ANO8, ANP32A, AP4B1, APCDD1L, APEX2,
APLN, APLP2, APOD, APOL1, APOL4, AREG, ARG2, ARHGAP25, ARHGAP29, ARHGAP45, ARHGAP9, ARHGEF15, ARHGEF17, ARHGEF37, ARHGEF40, ARL5A, ARMCX2, ARVCF, ASB1, ASF1A, ASGR1, ASS1, ATOSA, ATP1B1, ATP1B3,
ATP2B1, ATP6V1G2, ATP8A1, ATP8B1, ATPAF2, AVL9, B2M, BACE2, BAG2, BCL2L11, BCL6B, BDH1, BDKRB2, BECN1, BEND3, BGN, BLACAT1, BLTP3A, BMERB1, BMF, BMP4, BMP5, BMS1, BTG1, BTN3A1,
BTN3A3, BZW2, C14orf132, C19orf38, C1orf198, C1orf54, C2CD3, C2CD4B, C5orf22, C6orf132, C6orf141, C6orf62, CABLES1, CABP4, CADM4, CALCRL, CALM1, CAMK1D, CARD16, CASP1, CBLN2, CBX3, CCDC122, CCDC144A, CCDC169,
CCDC80, CCDC81, CCL2, CCL28, CCNA1, CCND2, CCNE2, CCNJL, CCNL2, CCT2, CD109, CD34, CD40, CD55, CD93, CDA, CDC123, CDC25A, CDC6, CDCA7, CDH13, CDK10, CDK2AP1, CEBPZ, CELSR1,
CENPU, CENPV, CERK, CETP, CFAP54, CFAP57, CFAP73, CFAP97, CFI, CHD1L, CHD4, CHDH, CHKA, CHRNA5, CHRNB2, CHRNG, CHST1, CHST15, CHST2, CHSY1, CLASP1, CLDN5, CLDN7, CLEC10A, CLEC1A,
CLEC1B, CLEC9A, CLN8, CLSPN, CLSTN3, CLU, CMTM7, CNDP2, CNGA1, CNKSR3, CNRIP1, CNTNAP1, CNTNAP3, COA7, COASY, COG5, COL12A1, COL18A1, COL1A2, COL25A1, COL27A1, COLEC12, COLGALT1, COPS7B, CORO2B,
CPA4, CPLX1, CPNE2, CPNE5, CPOX, CPT1C, CPXM1, CPXM2, CRACD, CREB5, CRISPLD1, CRLS1, CRMP1, CRTAC1, CRTAM, CRYBG1, CSAD, CSGALNACT1, CSMD1, CSNK2A2, CSRNP2, CSTF2, CTHRC1, CTNNB1, CTNND1,
CTNS, CTPS1, CTSB, CTSC, CTSF, CTSK, CTSO, CTSS, CTXN1, CUBN, CX3CL1, CXADR, CXCL1, CXCL11, CXCL12, CXCL6, CXCR4, CYB5A, CYBA, CYP1A1, CYP27A1, CYRIA, CYTL1, CYYR1, DAB2,
DACH1, DAGLA, DAPK3, DCAF12L1, DCAF4, DCUN1D3, DDX1, DDX11, DDX3Y, DDX41, DDX42, DENND11, DENND2B, DENND3, DEPP1, DGCR8, DGKE, DHRS7B, DHRS9, DHTKD1, DIPK2A, DIPK2B, DIRAS3, DKC1, DKK1,
DLC1, DLL4, DNAAF9, DNAH11, DNAH5, DNAJC5, DOCK1, DOCK6, DOK2, DPH7, DPYSL3, DRC11, DRC8, DSCC1, DTD1, DTL, DTNA, DUSP4, DYNLT5, DYRK3, DYSF, E2F1, EBF4, EFEMP1, EFHC2,
EFNA1, EFNA4, EFNB2, EGFLAM, EHD3, EIF1AY, EIF2B2, EIF2B5, EIF3J, EIF4G2, EIF5B, ELMO1, ELP4, EMCN, EMG1, EMILIN1, EML4, ENC1, ENGASE, ENTPD1, ENTREP1, EPHA4, EPHB1, EPHB2, EPHX1,
EPOR, ERAP1, ERV3-1, ERVK3-1, ETS1, ETS2, EXO1, EXOC6, EXOSC2, EXOSC6, F2RL2, F8A2, F8A3, FABP4, FABP5, FAM110D, FAM124B, FAM163A, FAM171A2, FAM234B, FAM241A, FAM43A, FAM89A, FAM91A1, FANK1,
FASTKD3, FAXC, FBXL13, FBXL20, FBXO32, FGF16, FGF5, FGFR1, FGFR3, FHIT, FILIP1, FILIP1L, FLAD1, FLG, FLRT2, FLT4, FMNL1, FMNL3, FOXRED1, FRAS1, FREM3, FRMD4A, FRMD5, FRMD6, FSD1,
FST, FSTL5, FXYD2, FYN, GAA, GABBR1, GABPB1, GALNT1, GASK1B, GBGT1, GBP2, GBP4, GCA, GCLC, GDF11, GDF6, GDF7, GEMIN7, GFM1, GFRA1, GGA2, GIMAP2, GIMAP4, GIMAP7, GIMAP8,
GIPC2, GJA1, GJA4, GJB7, GLB1L, GLIS3, GLRB, GMDS, GMFG, GMIP, GNA14, GNG11, GNL3, GOLGA8A, GOLGA8B, GOLGA8M, GPC2, GPR146, GPR160, GPR162, GPR173, GPR176, GPR183, GPRIN1, GRAP,
GRAPL, GRIK5, GRIP2, GRM1, GSAP, GSDME, GSG1L2, GSPT2, GSTM1, GSTM5, GSTT1, GTF2IRD1, GTPBP4, GUF1, GULP1, GYPC, GZMA, HAPLN1, HAPLN3, HBEGF, HCLS1, HCN3, HDAC5, HDGFL3, HDHD5,
HEATR3, HECW2, HES4, HHEX, HHIP, HID1, HILPDA, HIP1, HIP1R, HLA-A, HLA-B, HLA-C, HLA-DRB3, HLA-F, HMGXB3, HNRNPDL, HOOK2, HOXA10, HOXA6, HOXA9, HOXB6, HOXD1, HOXD4, HPSE, HSPB2,
HTR1B, HTRA1, HTRA3, IBA57, ICOSLG, IFFO2, IFI16, IFIH1, IFNGR1, IFT46, IGF2, IGFBP2, IGHMBP2, IL15, IL32, IL33, IL3RA, ILF2, INAFM2, INHBA, INKA1, INTS6L, INTS8, INTU, IPO9,
IRF6, IRGQ, ISOC1, ITGA10, ITGA6, ITGBL1, ITM2C, ITPKB, ITPR1, JAG2, JAM3, JPH2, JUP, KATNIP, KCNH8, KCNMB1, KCNMB3, KDM5D, KDR, KHDC1, KIAA1549, KIAA1958, KIF21A, KIF26A, KIF26B,
KIT, KITLG, KLF8, KLHL24, KLHL6, KLK6, KLRG1, KRI1, KRT7, LAMP3, LAP3, LAPTM4B, LAS1L, LDB2, LEPROT, LGALS9, LHX6, LHX9, LIMS1, LMO2, LOC102724428, LPAR6, LPCAT2, LPIN1, LRCH2,
LRIG1, LRIT3, LRMDA, LRP8, LRPPRC, LRRC37A2, LRRC8B, LRRC8C, LRRCC1, LTA4H, LTBP4, LY96, LZTS2, MAGEH1, MAK16, MAN1C1, MANSC1, MANSC4, MAP2K6, MARCHF9, MARCKSL1, MAST4, MCCC2, MCM3, MCM3AP,
MCM4, MCM6, MCM7, MCM9, MCTP1, MCUB, MDK, MDN1, MECOM, MED28, MEDAG, MEF2C, MEGF9, MERTK, METAP1, METAP2, METTL25B, METTL2B, MEX3A, MEX3B, MFGE8, MFSD6, MGAT5, MGP, MICAL1,
MKNK1, MLLT11, MLLT6, MMP1, MMP10, MMP11, MMP12, MMP15, MMP17, MMP19, MMP2, MMP28, MMUT, MOBP, MOCOS, MOV10L1, MPHOSPH8, MRAP2, MRC1, MRE11, MRI1, MRTFB, MSH2, MSH6, MST1R,
MTERF2, MTG2, MTIF2, MTMR10, MTMR9, MTUS1, MYBBP1A, MYCBP2, MYD88, MYEOV, MYLK, MYLK4, MYO10, MYO15B, MYO1B, MYO1D, MYO5C, MYO6, MYORG, MYOZ2, N4BP3, NAGS, NAT10, NCAPD3, NCBP1,
NCKAP5L, NEMP2, NEU3, NF2, NFATC2, NHSL1, NIBAN1, NID2, NINL, NIPAL1, NIPAL2, NIPAL3, NISCH, NLRC5, NLRP4, NMRK1, NMT2, NOC2L, NOD1, NOD2, NOL11, NOLC1, NOMO2, NOMO3, NOP56,
NOP9, NOTCH1, NOTCH3, NOTCH4, NPIPB15, NPIPB3, NRARP, NRIP1, NRIP3, NRK, NRP1, NRP2, NTAQ1, NTN4, NTPCR, NUDT11, NUP214, NUP43, NUP93, NUTM2G, NXF1, NXPH3, NYNRIN, OAF, OAS2,
OCLN, OCRL, ODAD2, ODF2L, OFD1, OGFRL1, OPRL1, OR1J4, OR2T11, OSBPL10, OSTM1, OVCH2, OXCT1, P2RX4, P2RX7, P4HA3, PACSIN3, PALB2, PALD1, PALM2AKAP2, PAPSS1, PAQR4, PAQR8, PARP15, PAX9,
PBXIP1, PCDH1, PCDH12, PCDHGA12, PCDHGA6, PCDHGB4, PCDHGB5, PCDHGB6, PDCD11, PDCD1LG2, PDE3B, PDE4B, PDE4D, PDE6B, PDE7A, PDE7B, PDGFB, PDGFD, PDPR, PDXP, PDZD2, PEG10, PFKFB3, PGBD1, PGF,
PHACTR1, PHF10, PHF14, PHF8, PHGDH, PHLDB2, PICALM, PICK1, PIK3C2B, PIM3, PITRM1, PKD1L1, PKIG, PKN1, PKP4, PLA2G4C, PLCB1, PLCB2, PLCG1, PLCG2, PLCXD1, PLEKHA4, PLEKHG1, PLEKHG3, PLEKHO1,
PLSCR1, PMAIP1, PMCH, PNMA2, PNPLA7, POC5, POF1B, POLD3, POLGARF, POLR1A, POLR1D, POLR3C, POLR3K, POM121C, POPDC1, PPAN-P2RY11, PPM1H, PPP1R13B, PPP1R16B, PPP2R2A, PPP3CA, PPT1, PRAG1, PRCP, PREX1,
PREX2, PRICKLE2, PRKCH, PROM1, PRPF4, PRR5L, PRRG1, PRXL2A, PSKH1, PSMA5, PSMB9, PSMG1, PTCH1, PTER, PTGS1, PTK7, PTPRB, PTPRM, PTPRU, PVR, PWP2, PXDC1, PXMP2, PYCARD, PYDC1,
PZP, QRICH2, RAB28, RAB29, RAD51D, RAI14, RALA, RALGDS, RAMP2, RAPGEF4, RASGRF2, RASGRP3, RASSF2, RASSF4, RASSF8, RBM12, RBP1, RCBTB2, RELN, REM1, RFC4, RFK, RFTN2, RFWD3, RGCC,
RGL3, RGS3, RHOBTB1, RHOJ, RIMKLB, RIPK2, RNF138, RNF141, RNF144A, RNF145, RNF212, RNPEP, ROBO1, ROBO4, RPAIN, RPL9, RPP25, RPRD1B, RPS4Y1, RRAGB, RSAD1, SAMD4A, SCAF11, SCAMP5, SCIN,
SCN5A, SDR42E1, SEC14L1, SEL1L3, SELENBP1, SELENOP, SEMA3A, SEMA3G, SEMA6B, SEPSECS, SERTAD4, SERTM1, SETD9, SETMAR, SEZ6L2, SFPQ, SFXN1, SGCE, SGIP1, SH2D3C, SH3PXD2B, SH3RF2, SHC2, SHROOM4, SIM1,
SKAP1, SLC12A2, SLC16A4, SLC16A5, SLC18B1, SLC19A1, SLC24A1, SLC25A29, SLC25A4, SLC27A1, SLC2A3, SLC37A1, SLC38A5, SLC7A7, SLFN11, SMAD1, SMAP2, SMARCC1, SMIM12, SMIM19, SMIM30, SMOC1, SNAPC1, SNAPC5, SNCAIP,
SNRNP70, SOBP, SORBS2, SORT1, SOX18, SOX4, SP140L, SPATA22, SPECC1, SPEG, SPESP1, SPHK1, SPICE1, SPNS2, SPRING1, SPRY1, SPSB1, SPTBN2, SPTBN5, SRD5A3, ST20-MTHFS, STAP2, STAT1, STEAP1B, STIMATE,
STK32B, STK38L, STMN3, STX16, STX6, SULF2, SULT1C4, SURF1, SURF6, SUSD5, SV2A, SV2B, SYCE1, SYNJ2BP, SYNRG, TACC1, TACSTD2, TANK, TBC1D16, TBX18, TCF7L1, TCF7L2, TCHH, TCIM, TDG,
TDRD9, TELO2, TENT5B, TERT, TEX10, TF, TFDP2, TFEC, TFPI2, TFPT, TFRC, TGFBR2, TGFBRAP1, THEMIS2, THSD1, THUMPD2, TIGD2, TIPIN, TLE3, TLR1, TLR3, TM2D2, TM4SF1, TM4SF18, TMEM131L,
TMEM144, TMEM150C, TMEM255B, TMEM43, TMEM65, TMEM88, TMPRSS11D, TNFRSF10A, TNFRSF11A, TNFRSF19, TNFSF10, TNFSF4, TNK2, TNR, TONSL, TOP3B, TP53I11, TP63, TPBG, TPD52, TRAK1, TRAPPC6A, TRHDE, TRIL, TRIM16,
TRIM22, TRIM25, TRIM44, TRIM46, TRIM5, TRIM6-TRIM34, TRIM66, TRMT10C, TRPV1, TRPV2, TSEN54, TSHZ3, TSKU, TSPAN12, TSPAN13, TSPAN15, TSPAN18, TSPAN2, TSPAN6, TSPYL4, TTBK1, TTC17, TTC38, TTF2, TTPA,
TUBA1A, TUBA4A, TXNRD2, UAP1L1, UBE2G2, UGCG, UGT2A2, UHRF1, UMPS, UNC13D, UNG, UPF2, URB2, USHBP1, USP32, USP36, USP48, USP9Y, UTP15, UTP25, UTY, UVSSA, VAMP4, VAMP8, VASH1,
VAT1L, VCAM1, VPS33A, VWA1, VWA8, VWDE, VWF, WARS1, WASF3, WDR12, WDR75, WFS1, WIPF1, WNT9A, WSB1, WSCD1, XG, XPO5, XRCC2, YAE1, YPEL2, YTHDF2, ZBED3, ZBED5, ZBTB14,
ZBTB2, ZBTB24, ZBTB46, ZC3H14, ZDHHC14, ZEB1, ZFAND5, ZFHX4, ZFP3, ZFY, ZIC1, ZIC4, ZMYM3, ZMYND19, ZNF107, ZNF117, ZNF121, ZNF135, ZNF214, ZNF215, ZNF250, ZNF300, ZNF311, ZNF415, ZNF418,
ZNF423, ZNF429, ZNF436, ZNF471, ZNF48, ZNF496, ZNF516, ZNF521, ZNF570, ZNF584, ZNF600, ZNF608, ZNF618, ZNF660, ZNF662, ZNF682, ZNF69, ZNF704, ZNF799, ZNF827, ZNF839, ZNF84, ZNF846, ZNF862, ZNF880,
ZNF93, ZSCAN12, ZSCAN18, ZSCAN23, ZSWIM6

Gene set: GSE77108 5 V 9 SAHA HUMAN
Study: GSE77108
